BRD-K67868012_PI-103_HA1E_24_h_3.33_um
Homo sapiens, Harmonizome dataset LINCS L1000 CMAP Signatures of Differentially Expressed Genes for Small Molecules

Set type: small molecule perturbation
Association: gene-small molecule associations by differential expression of gene following small molecule perturbation
Measurement: gene expression by L1000 assay

Increased expression (133):
1060P11.3 A2M ABCA1 ADCY1 ADGRG6 AEBP1 ALOX5 ANGPTL2 ANKRD36B ARL4C ARMCX1 ASRGL1 ATP9A BEX4 C14orf132 CAMLG CCNB1IP1 CCNG2 CCNI CD44 CD55 CDK19 CDKN1A CEBPD CEMIP
CHI3L1 CIRBP CLEC2B CPS1 CSNK2A2 CTDSP2 CTSD CTSK CXCR4 DCLK1 DEPP1 DKK3 DUSP4 DUSP6 EEF2 EIF2D EIF3D EIF3F EIF3H EIF4B ELOVL4 EPS8 EXOC1 EZH1 FAP
FAXDC2 FCER1G FCGBP FCGRT FGR FOXO4 GATA3 GPNMB GPX4 GRAMD1C GRN GSDMB GSN H2AC25 H3-3B HAUS4 HEBP2 HMGA1 HSD17B11 HSD17B2 ID4 IGBP1 IMPDH2 INSM1 IRS1
IRS2 ITGBL1 KDM5D KLHDC2 LAMA4 LETMD1 LPAR6 LTA4H LTF MAFF MFAP2 MMP2 MOXD1 MPDZ MTMR11 MYO1D N4BP2L1 NOP53 NR4A2 NT5E PDE4B PGLS PPARD PRKAR2B PXMP2
QARS RAB13 RCBTB2 RGS10 RPL22 RPL36 RPS9 SCGB1D2 SERPINF1 SLC25A6 SLC35E2B SNCA SNHG32 SOX4 SPP1 SPRY1 SULF1 SWAP70 SYNE2 TCEA2 TFPI TMEM35A TMSB15A TNFSF10 TPP1
TXNIP TYROBP VAT1 VCAN WDR13 WDR19 YBX3 ZNF83

Decreased expression (164):
PEG10 PHLDA2 ALOX15B NME1 LOX MTHFD2 SUB1 WSB2 MAGEA3 FOLR1 QPRT IDI1 HYOU1 PCOLCE2 AMMECR1 PNP PGM3 LAPTM4B PPP3R1 PTGDS PYCR1 HSPA5 SLPI CDC42 PDIA5
SLC7A6 BNIP3 DHCR7 SDC4 MAGEA6 MBP RRP15 THY1 ARF4 RIOX2 IL6ST P4HA2 SLC7A5 EIF4EBP1 PKM ASNS PNO1 UAP1 TNS1 PLOD2 ANXA6 ARPP19 AQP3 XBP1 YARS1
S100A10 ABAT SNX11 TMED9 TIMM8B PGM1 PSMD12 ENO1 PPP1R3C PITX1 SORD ECI2 LSM1 CA12 RRAGD TARS1 SLC2A6 HMGCS1 CYCS RDH11 IRF4 GSPT1 SRPRB SERP1 IGFBP3
CXCL14 RHOB TIMM17A TFRC SIAH2 PI3 IGFBP5 HIGD1A CHORDC1 P3H2 ME1 DDIT4 RPP40 INSIG1 KRT10 PGK1 SCD AKR1B10 EIF2S1 TSLIG3A MLLT11 WT1 TFB2M BAG2 CTSC
SLC2A1 GUCY1A1 MRPL42 PDCD10 CD58 SCARB1 SSR1 MAL MT1X FGFR3 NHERF1 PAX8 ADGRG1 UCHL3 IGKC EAF2 CCL2 DHCR24 MYCBP TRAPPC3 LRRC59 PSMD14 GLIPR1 CXCL12 PDIA3
GALNT2 KRT13 ITPR1 SLC1A4 CETN2 RHCG FKBP11 C1orf116 DBI EGF MAK16 KRT4 PSENEN AGT PSPH KDELR3 P4HA1 RRS1 FAM162A PON2 GSTM3 MSMO1 PRPS1 HILPDA TNC
CSRP2 AK4 TNFAIP3 HOMER2 PAK1IP1 ATP6V1D NOP16 SELENOT S100A2 FKBP14 HSPB8 GYG1 KRT6A SPRR1A
